Organism: Homo sapiens
Source: Enrichr library LINCS L1000 Chem Pert Consensus Sigs
Set type: genes differentially expressed after treatment with a drug or compound
Resource: https://maayanlab.cloud/sigcom-lincs/#/Download

Up-regulated or higher (246):
ABCG2, ACTA2, ADD3, ADH5, ADI1, AGR2, AIF1, AK4, ALDH5A1, ALDH6A1, ALOX5AP, AMD1, ANP32E, ANXA1, ANXA4, AP1S2, APOBEC3B, APOC2, APOO, AQP3, AQP4, AQP9, ARB2A, ASRGL1, ATP2B4,
B4GALT5, BAD, BAMBI, BBOF1, BCL2A1, C5AR1, CA2, CBR3, CCNA2, CCNB1IP1, CCR1, CD52, CD59, CDC42, CDC42SE1, CEACAM1, CEACAM6, CETN2, CHI3L2, CHPT1, CKB, CLCN3, CLDN10, CLDN8, CLEC7A,
CLU, CMC2, COG5, COX7B, CP, CPA3, CPD, CPOX, CSGALNACT1, CSTA, CTNNB1, CX3CR1, CXCL13, CYBB, CYFIP1, DAZAP2, DEFA4, DHRS3, DHRS9, DKK1, DLD, DOK5, DRC9, DUSP2, EIF1AX,
EIF5A, ENC1, EREG, EYA2, FABP7, FAM107A, FAM171A1, FAR2, FERMT2, FGFR3, FGR, FOXC1, FOXG1, FXYD3, GABRP, GATM, GCHFR, GFAP, GINS1, GLTP, GNG4, GPM6A, GPM6B, GPX2, GTPBP8,
GZMB, HEY1, HILPDA, HLF, HNMT, HOPX, HP, HPGD, ID4, IFT25, IL1RN, IL2RB, IL2RG, ITK, ITPKB, JAG1, KDM3A, KMO, KRT13, KRT5, LEPR, LGALS3, LMNB1, LMO4, LRRC17,
LST1, LTBP1, LTF, LXN, LY6D, LYPD3, MAD2L1, MAMLD1, MAOB, MARCKS, MARCKSL1, MAT2B, MAX, MEIS1, MGAM, MLF1, MMP1, MMP12, MMP7, MNDA, MS4A1, MSMB, MSMO1, MYBPC1, MYLK,
NAMPT, NCOA1, NCOA4, NDP, NDRG2, NEBL, NFIB, NLRP2, NMI, NR2F1, NRN1, NUDT11, NUSAP1, PADI2, PAH, PCDH9, PCNA, PDE4B, PEA15, PIP4K2A, PIR, PLBD1, PLCB1, PMP2, PNMA1,
PODXL, PON2, PPOX, PPP1R3C, PRKACB, PRKCA, PRKCH, PRPS2, RAP1A, RARRES1, RASGRP1, RDX, RELB, RGCC, RGS4, RIDA, RNASE3, RNASE6, RNASET2, RNF167, RUBCNL, S100A9, S100P, SAT1, SCRG1,
SELL, SEPHS1, SERPINB2, SET, SLA, SLC15A2, SLC1A3, SLC22A4, SLC25A14, SLC37A4, SLC4A4, SLC5A6, SMC1A, SNRPB, SNX3, SORD, SOX9, SPARCL1, SPEN, SPINK5, SPP1, SPRR3, SRC, SRGN, SSBP2,
SSX2IP, STEAP1, TAGLN2, TARP, TBXA2R, TF, TFDP2, TJP2, TLR4, TMEM14A, TNFAIP2, TSPAN31, TSPAN5, TSPO, TTC27, TUBA1A, UBE2C, UPK1B, WWTR1, ZFP36L2, ZNF266

Down-regulated or lower (243):
ABCB1 ACADVL ADCY1 ADCY9 ADGRF5 ADH1B ADIPOQ AEBP1 AGL AKR1C1 AKR1C2 AKR1C3 AMDHD2 AMIGO2 APOD ARG2 ARID1A ARMCX2 ARTN ASS1 AXL BCAP31 BST2 BTG3 CA12
CACNA2D2 CADM1 CALCA CALCB CALR CANT1 CAPN1 CASP10 CAVIN3 CCDC92 CCN1 CCN2 CD320 CD40 CD44 CD55 CDC20 CDCP1 CFB CHRDL1 CIAO3 CILP CLCA1 CLIC5 CNOT4
CNPY2 COL10A1 COL16A1 COL17A1 COMP CRABP2 CTSA CTSC CTSD CXCL1 CXCL14 CXCL2 DDX3Y DEFA5 DEGS1 DENND1B DIO1 DLC1 DOCK9 DPP4 DSE DUSP5 E2F2 EEF1A2 EGR1
EIF1AY EIF4G1 ELAC2 EPB41L3 ESR1 EVA1B EXT1 FABP4 FAM50A FBLN1 FBLN2 FBN2 FGFR1 FLRT2 FLRT3 FRZB FST FUT1 FUT8 FZD2 GAB2 GAS6 GNAI1 GNAS GOLM1
HBEGF HOMER2 HOOK2 HOXC10 HOXC6 HSD17B1 IGF1 IGFBP6 IL11 IL6 IPO13 IRS1 ITGA3 ITM2C ITPR3 JUP KANK1 KCNS3 KDM5D KIAA0930 KLK5 L1CAM LAMA3 LAMB1 LAMB3
LAMP1 LAMP5 LGALS3BP LPCAT1 LPCAT4 LSM5 LTBP4 MAP7D1 MAPKAPK2 MAST2 MATN2 MEST MET METRN MFAP5 MICAL1 MMP2 MSLN MUC2 MXRA5 NAT1 NEFM NFKBIA NID2 NKX2-1
NME3 NR3C1 NRIP1 NUPR1 NVL NXN OLFM1 OSBPL10 OSBPL3 PANX1 PCCB PDGFC PDGFRL PDIA4 PFKM PIGT PITX2 PKP2 PLAAT3 PLAU PLIN1 PLK2 PNMA8A POLR3E PPL
PPP1R1A PRKAG2 PROCR PROM1 PTGER3 PXDN RAB11FIP2 RAB38 RABAC1 RABEP2 RARRES2 RET RETREG1 RGS16 RHBDF1 RTN2 RTN4 RUNX1T1 RUVBL1 SCG5 SCGB1D2 SCGB2A1 SCGB2A2 SCNN1A SDC1
SEMA3B SEMA3C SERPING1 SETD5 SEZ6L2 SFRP1 SFRP4 SIL1 SLC19A2 SLC20A1 SLC29A1 SLC38A1 SLC39A6 SLC4A2 SLCO3A1 SLIT2 SMPDL3B SOWAHC SPINK4 SPON2 SQSTM1 STK10 STUB1 SUPV3L1 SVEP1
TACC2 TENM3 TENT4A TFPI2 TGFBI TIMP3 TMED3 TNNT1 TSPAN4 TUBA4A TUSC3 UGT2B17 USP13 USP3 USP9Y WBP4 XYLT1 ZMYND8

Set: Metamizole
